# LJP006 MCF7 3H-AZD-8055-10

Organism: Homo sapiens
Source: Enrichr library LINCS L1000 Chem Pert
Set type: genes differentially expressed after treatment with a drug or compound
Resource: https://clue.io/

Up-regulated or higher (29):
BTG2, CCNG2, CLDN3, COL1A2, COL6A3, CXCL3, ENPP1, EPCAM, INHBA, ITM2A, KDM5A, NEAT1, NID2, NRIP1, PAX8, PDGFRL, PEG10, POSTN, RFX5, RSRP1, SERPINA1, SLC35A3, SPP1, SULT1A1, TGFBI,
TNFAIP2, TSC22D3, TXNIP, ZNF91

Down-regulated or lower (52):
S100A7, CEBPA, CYP4B1, IPO13, ADH1B, ADRB2, FYN, S100A8, EFEMP1, PDGFA, AQP3, IGL, SPRR1A, SPAG4, KRT6A, MEF2C, UTP14A, SPON2, SERPINB4, ID1, S100A9, CLC, SPINK1, RPS6KA2, SPRR1B,
IFIT1, MAN1C1, MX1, C2CD2, MYLK, IGLL3P, HOPX, G3BP1, SERPINB3, FGFR3, RARRES2, LAMP3, CHN1, IGLV3-19, FHL1, CDC25A, MAT2A, RND3, DUSP6, PTGDS, ENPP2, C1R, GNAI1, GUSBP11, ISG15,
CSTA, CEACAM5
